NFIX
Homo sapiens, Harmonizome dataset CM4AI KOLF21J CRISPRi Gene Perturbation Atlas

nuclear factor I/X (CCAAT-binding transcription factor). The protein encoded by this gene is a transcription factor that binds the palindromic sequence 5'-TTGGCNNNNNGCCAA-3 in viral and cellular promoters. The encoded protein can also stimulate adenovirus replication in vitro. Three transcript variants encoding different isoforms have been found for this gene. [provided by RefSeq, Aug 2012] (NCBI Entrez Gene Database, 4784)

Set type: gene perturbation
Association: gene-gene perturbation associations by differential expression of gene A following perturbation of gene B
Measurement: gene expression by RNA-seq

Increased expression (199):
ABCB11, KCND3, LOXL4, CD300A, SLC16A6, CYP26A1, BMP8B, SPINK1, THEMIS, EPO, SLC22A24, COX7A1, TRIM55, TMPRSS11D, ERICH6B, VPREB3, LRRIQ4, AQP3, CTXND1, NPY, TMEM255A, ZNF831, PNLIPRP2, CNDP1, EZHIP,
AMN, PDYN, TMEM82, ZAP70, WDR87, SLC6A3, PARP3, VWA5B2, SYCP2, BHLHA9, IL12RB1, PCDHA7, CCIN, COLEC10, SCGN, ADGRE3, SSTR5, LONRF3, ACTR3, TMCO5A, ITGAL, GALR3, TIAM2, ADTRP, ZDHHC5,
HGD, PARP15, KNG1, KLHL31, PCDHB11, TMPRSS3, ADRB3, MLANA, TINAG, AXDND1, OR10AG1, STARD3, GLIPR1L2, C20orf202, MLN, ZNF593OS, AKAIN1, TMEM225B, CABCOCO1, PTH1R, VN1R2, TMIGD1, FIMP1, ATP2B3, CDKN2A,
FCGR2B, SH3PXD2A, ROPN1L, THPO, CHRD, LGALS7B, CLDN9, TUBA3E, ANXA13, CBLN3, CDSN, SLC12A3, MYOC, ZNF257, MIA, IL5, TMEM236, NR1I3, CPNE8-AS1, GOLGA8R, KCNN4, SHISA8, DEFB4A, WFDC5, LRRIQ3,
CLRN1, CYP2C18, BTNL3, PIH1D2, S100A14, KLHL6, C6orf163, GNA15, CCDC154, SPTBN1, GP1BA, KCNC2, P2RX3, P2RX1, DRC1, WNT2, PPP1R27, LMX1A, ADAM18, SERPINB2, GPR150, NAT2, PFN4, CTRB1, GPR62,
AGAP2, ACSBG2, CD200R1, SLC4A1, KCNV1, MRPL13, IER5L, TMIGD3, ALOX15B, SEZ6L, EPX, GPT, FUT3, GH1, PODN, RNF148, CCDC83, FGF7, LHX1, ADAMTS18, TRPM8, TMEM88, ANGPTL3, SUN3, ACKR2,
NLRP7, CD8A, PWWP3B, FGF8, CYSTM1, GID4, INTS12, SYCP2L, SLC17A5, VPS13A, DEF8, PNRC1, LNPK, C1QTNF2, GCNT7, PITX3, ESPNL, IRAK1, GTF2IRD1, SCN9A, ADARB2, NXT1, CTXN2, GDF5, GGACT,
TAMM41, NUDT2, NRXN3, MRPS24, SLC9A7, SAAL1, TCL1A, ACTR10, AMOTL1, ZFYVE1, ACIN1, KXD1, OMA1, COQ10A, PRTFDC1, SMYD3, CRYM, PEX10, ZNF263, FKBP10, SPTBN2, B3GALNT2, RPS6KB2, ZNF23

Decreased expression (113):
PRRG2, BMF, CASR, PLAC8, BCL2L10, FBXO32, VSTM2B, HELQ, FRRS1L, IFITM2, SNRPD1, KSR1, VCX, ATG4A, C2orf78, NWD2, ZNF169, KIF1C-AS1, EYA4, WNK4, POU5F2, ST18, TTLL2, FNDC7, ASB14,
CPHXL, SLC1A2, ABO, CNTN6, OVOL1, MYH13, GZMM, NHLRC1, OVOL3, BIK, THSD8, AKR7L, PKP1, CLPSL1, STAB2, ODF2, CD52, PLET1, GABRB1, ZNF750, ZNF843, PEBP4, LRRN4, RASA4, ACSM1,
GRIK3, HLA-F, MSH4, TIFA, SLC4A10, KLF16, FERMT3, HNRNPA1L2, BEND3, TCP1, SLC22A31, MYO15A, ZNF286A, TCL1B, CC2D2A, GPC3, EMC9, CYP2R1, NEXMIF, GADD45B, TYRO3, MTX1, LGALS8, ZNF710, FBXL20,
LMF1, RAB18, KCTD2, COG3, DNASE1L1, OVOL2, UBR1, SLC5A4, HYAL3, AGAP9, TBC1D10A, SLC25A15, ZFP64, MCM10, MIDEAS, HMG20B, ZC3H13, TEKT3, TRAM1L1, CDK6, HPS4, NUCB2, MED16, FRMD6, C2orf81,
ZZZ3, BYSL, HNRNPH3, C19orf18, SMG9, CDHR1, PFDN2, SMIM18, ZNF789, VPS37D, CLTB, MED6, ALKBH6
